# Sulconazole-40 uM in DMSO-Rat-Primary rat hepatocytes-1d

Organism: Rattus norvegicus
Source: Enrichr library DrugMatrix
Set type: genes differentially expressed in rat or human cells and tissues after a compound
Resource: https://ntp.niehs.nih.gov/drugmatrix/

Up-regulated or higher (280):
Dnajc3, Tmem147, Gdi2, Lgals3, Atp6v1c1, Ndufs7, Rbm3, Popdc2, Guk1, Eif2s2, Sat2, Gspt1, Ybx1, P2ry2, Nsa2, A2m, Pdcd2, Tecpr1, Casp4, Arl8b, Ttc13, Sumo3, Ifrd2, Mrps30, Epcam,
Bckdhb, Cnn3, Mthfd2, Hspb8, Lars1, Arfrp1, Pmvk, Etf1, Ifrd1, Atp6v1f, Ebpl, Grn, Vps29, Gem, Mad2l2, Wbp2, Prmt7, Bud23, Ndufaf3, Klf4, Cd63, Mrpl27, RGD1565157, Fads3, Lmbrd1,
Rpf2, Cdv3l1, Yae1, Pitpnb, Mrps23, Pts, Clta, Rps5, Glmp, Hadhb, Mvd, Mrto4, Gtpbp2, Alkbh3, Itih3, Eif3h, Ufsp2, Plpp5, Eif2s1, Mrpl53, Itga7, Npc2, C1qbp, Ybx3, Samm50,
Tmem11, Pck2, Dsp, Erlin1, Msmo1, Cox6a2, Ccdc22, Adh1c, Cstb, Armc10, Ssr2, Shmt2, Slc17a5, Gadd45a, Lamp2, Nme2, Acsl3, Ccng1, Ppa1, Enc1, Yars1, Mrpl9, Chchd4, Cars1, Elovl1,
Maml3, Slc25a33, Mrps18b, Stmn1, Map2k1, Ubl4a, Rpsa, Plekhb2, Sdf2l1, Rnasek, Bzw1, Stk10, Hbs1l, Acsl4, Atp6v0b, Rpl12, Stx4, Commd6, Cisd3, Bsg, Vdac2, Mrpl28, Mgat4b, Ctsl, Cyb5b,
Ldha, Mrps7, Acy1, Nsmce2, Lrpprc, Eif4ebp1, Abhd17c, Tap1, Ube2j1, Fkbp1a, Rpl35a, Cuta, Grhpr, Rab11a, Rps11, Nme6, Arih1, Asns, Tmem256, Grk2, Mrps35, Cmss1, Manba, Comtd1, Dpp7,
Chchd3, Dnase2b, Dohh, Siae, Gipc2, Rps20, Jtb, Ddx27, Dpm2, Ltap1, Slc3a2, Gars1, Acd, Rps10, Mapk6, Atp5mc1, Nupr1, Phb2, Iars1, Psat1, Ptges2, Cope, Naxd, Use1, Osbp,
Manf, Ccl6, Pum3, Eif3g, Canx, Eif5, Cc2d1b, C2, Atp6ap2, Npm1, Ptpn11, G0s2, Dynll2, Stbd1, Dot1l, Plin3, Cnppd1, Psmd6, Uap1l1, Cops4, Mgmt, Bri3, Brk1, Sft2d2, Hprt1,
Wdr12, Spns1, Fbxo6, Rpl32, Gadd45gip1, Mknk1, LOC690109, Pelo, Rwdd4, Ntmt1, Mrpl45, Pmm2, Polr1h, Atg101, Cyb561, Pfdn2, Pacc1, Srm, Cox5a, Dennd5a, Pcca, Casp7, Nifk, Xylb, Fbl,
Atp6v1a, Trappc2l, Rad23b, Tars1, Rps8, Hspa5, Cd14, Vegfb, Cth, Adprs, Psph, LOC100912041, Secisbp2l, Papolb, Rpl10a, Fdx2, Wdfy1, Odc1, Snx5, Hemk1, Sars1, Hip1r, Akt2, Fam98a, Tmem254,
Cisd1, Wars1, Zfand2b, Ppp2ca, Lonp1, Fkbp11, Dstn, Anpep, Esam, Rps3a, Psme3, Tmbim6, Gstp1, Fads1, Atf3, Glod5, Ap2m1, Lcn2, Lamtor1, Ipo4, Rbis, Rpl29, Ap1ar, Eef1b2, Uqcc2,
Rps17, Rpl10, Tcp1, Chac1, Scamp4

Down-regulated or lower (320):
Selenop, Diaph1, Mtarc2, Hsbp1, Cavin3, Hmox1, Serpina3m, Ugdh, Ptgr1, Apcs, Tbca, Sult1a1, Pyroxd2, Mterf4, Hspa8, Slc40a1, Nlgn2, Ephx1, Pigr, Rbbp7, Tst, RGD1564906, Msrb1, Pecr, Stmp1,
Ttyh3, Tubb4b, Fmo5, Snx3, Cav1, Nqo1, Tmem223, Mgst1, Plat, Tmem176a, Hmgn3, Adora3, Irf7, Hmgn1, Cxcl9, Urah, Psme1, Ubl3, Atp5f1d, Comt, Arf4, Ccl2, Mif, Copb2, Selenow,
Gc, Cyp2c22, Srsf11, Fth1, Serpina10, Rnls, Tes, HSD3B, Pkig, Zfand6, Itm2c, Mxd4, Cidea, Ppfibp1, Stt3b, Sptbn1, Vtn, Helz2, Ube2l6, Mgat1, Abcb6, Lcat, Tmem50a, Alcam, Orm1,
Avpr1a, Eci3, Pgrmc1, Trim28, Ugt2b15, Rida, Atp5f1a, Prdx1, Tnfrsf9, Tbce, Alad, Akt1, Cyp3a18, Ptpn21, Ube2g2, Eif4a1, Psma1, Nme3, Lurap1l, Auh, Tmem14c, Havcr1, Ube2r2, Akr1a1, F10,
Btbd2, G3bp2, Plbd2, Cyp2c6, UGT1A6, Bnip3l, Prdx2, Psmd2, Nap1l4, Clu, Dynll1, Scp2, Sox4, Cryab, Fam3a, Glul, Rpl39, Tmem205, Hadh, Sod2, Cfi, Tpt1, Cr1l, LOC100910973, Kdelr1,
Gstt3, Wfdc2, Vps9d1, Txndc15, Gclm, Rpl6, Tram1, Cpb2, Hnrnpm, Ldhal1, Slc31a2, Ctnnal1, Wbp1l, Trak2, LOC685548, Adtrp, Cxcl16, Csrp1, LOC120101643, Jun, Cd302, C4bpa, Cyp2e1, Bcap31, Ca3,
Vmp1, Dhrs1, Depp1, Gamt, Apoc1, Swi5, Rab5if, Rnase4, Net1, Rbp1, Stradb, Iftap, Rab17, Fabp7, Tln1, LOC120102456, Slc16a3, Psmb7, Hp, Acta1, Psme2, Serpinb9, Pdia3, Agrn, Glyatl2,
Acaa2, Nipsnap3a, Enpp3, Taldo1, Ei24, Mrfap1, Gsta2, Proc, Acadl, Pon1, Atp5mc3, Pbld1, Rhoc, Psmb10, Psmc2, Mpnd, Irf1, Mfge8, Baat, Nit1, Park7, Creg1, Apoa1, Tubb5, Adm,
C9, Cyp2f4, Ywhah, Tagln, Ddi2, Akr7a3, Nedd8, Gstm1, Gsta3, Pkdcc, Maob, Fam162a, Ubqln4, Skap2, C1h11orf58, Gda, Lamp1, Aldh3a2, Tagln2, Higd2a, Slc48a1, Cyb5a, Ddx6, C13h1orf115, Btg2, Cnp,
Dram2, Txn1, Babam2, Srxn1, Fabp1, Pcbp1, Decr1, Sh3bgr, Apoa2, Dus1l, Spp2, Cideb, Tgm2, Hsd17b6, P4hb, Alb, Hrg, Arl6ip5, Mal2, Reln, C4bpb, Atp5mf, Gclc, Sod1, Psmb3,
RGD1561181, Gbe1, Slc22a18, Rmnd5a, Khk, Slc39a4, Phlda3, Calm3, Osgin1, Pdlim1, Hnrnpk, Srd5a1, F5, Tjp2, Usp14, Mpc1, Rps15, Nipsnap1, Stap2, Pnp, Trappc1, Emc3, Cdh1, Uqcrh, Kansl2,
Serpina3n, Calm2, Cxcl1, Lsr, Pah, Cxcl11, Usp5, Plpp2, Sparc, Tspan3, Emc10, Apoe, Prdx4, Map2k5, Isyna1, Ilk, Cp, Hnrnpa1, Rps19, Naxe, Sorbs2, Pnrc1, Cyp1a2, Adi1, Nfe2l2,
Palm2akap2, Selenbp1, Plcg1, Plk2, Cdipt, Azgp1, LOC100125365, Nedd4, Osbpl9, S100a16, Gldc, Acadvl, Rnf114, Tsen34, Selenof, Rarres2, Tmed9, Tm4sf4, Id3
